FOXO1 KD MOUSE GSE6623 CREEDSID GENE 504
Mus musculus, Enrichr library TF Perturbations Followed by Expression

Study: GSE6623
Set type: genes differentially expressed after knockdown, knockout, mutation or overexpression of the named gene
Resource: http://www.ncbi.nlm.nih.gov/geo/

Up-regulated or higher (352):
Ube2g1, Sf3b1, Nploc4, Tmx3, Ptgs2, Zbtb18, Osbpl8, Nucks1, Klf6, Atp11b, Rc3h1, Prc1, Ppip5k2, Cggbp1, Pgam1, Tcp1, Snrpe, Erbin, Atp5f1e, Ahcy, Psma4, Ivns1abp, Rps9, Ptp4a1, Sh3bgrl,
Jchain, Cep20, Cct8, Ccnt1, Tfdp1, Bhlhe40, H3f3b, Mpo, Hccs, Zfp36l1, Thbd, Actr3, Uqcrh, Ubc, S100a11, Hk2, Hmgb1, Cxcl2, H3f3a, Nap1l1, Cbfb, Cd69, Rplp1, Rpl17, Macroh2a2,
Rpl6, Eif2s1, Ankrd13a, Malt1, Idh1, Camp, Fos, Abhd17b, Cks1b, Cdk8, Anp32b, Dkc1, Cox4i1, Il10, Ppp1cb, Macroh2a1, Set, Ssr3, Vps26a, Qrich1, Gnl3, Lsm3, Mrpl24, Pfas, Prim1,
Ube2c, Ctss, Errfi1, Pdha1, Rap2c, Mcl1, Mettl9, Sms, Atp6ap2, Psma7, Ccnl1, Tmem170b, Nt5dc1, Fabp5, Larp4, Ube2d3, Psat1, Lgals1, Skil, Dhx15, Sinhcaf, Tmed7, Prmt5, Atf3, Sec11c,
Snhg1, Fosb, Xist, Septin7, Nkg7, Eeig2, Mzt1, Vldlr, Bend3, Syncrip, Gar1, Dpysl2, Ywhaz, Eef1akmt2, Jun, Tsc22d1, Nfkbiz, Mdh1, Dnajb11, Tm9sf3, Rps15, Tcea1, Ctsg, Vbp1, Tma7,
Hnrnpf, Zbtb11, Tuba1a, Tes, Tent4b, Rbms1, Zfp36l2, Sar1b, Rasgef1b, Thbs1, Asf1b, Nr4a3, Smim3, Cxcr4, Pbdc1, Ghitm, Dhcr7, Cd48, Spcs3, Irf1, Nfkbia, Lyrm4, Sub1, Cdc42, Chsy1,
Morf4l2, Ptma, Ddx21, Sema4d, B4galt5, U2surp, Cct6a, Rabgef1, Arrdc3, Med7, Fam107b, Tmx1, Eif1ax, Csde1, Dennd4a, Cyb5a, Anp32e, Ikzf1, Rnf111, Rpl22l1, Psmb7, Pcna, Ddit4, Sacm1l, Srp9,
Mtm1, Laptm4a, Oxsr1, Srsf6, Fli1, Hspe1, Mat2a, Birc5, Coq10b, Ect2, Ddx4, Adgrl4, Gtf2a2, Ifrd1, Cst7, Hnrnph2, Dek, Rab18, Cd44, Eif1, Tdg, Psma2, Rplp0, Rap1b, Dcaf13,
Midn, Cdk6, Prelid3b, Cmpk1, Psmd14, Casp7, Ptbp3, Etfrf1, Fbxl14, Birc3, Tyms, Foxo3, Rpl9, Cd34, Cops2, Elovl5, Btg1, Hint1, Pmaip1, Rbm3, Rock1, Btf3, Ciao2a, Slc2a3, Snrpg,
Magoh, Slc71a2, Taf5, Nr4a1, Sumo1, Hprt1, Fnip1, Vmp1, Csgalnact2, Slc22a3, Naa50, Rbm39, Tab3, Nedd8, Pfdn5, Shcbp1, Hnrnph1, Slc30a5, Gna13, Tshz3, Ccdc43, Gng10, Sik1, Cetn3, Cytip,
Cnot6l, Lmna, Hilpda, Fosl2, Ddx3x, S100a9, Tmsb4x, Sec61g, Hnrnpc, Actr2, Canx, Plac8, Psip1, Nup58, Atp6v0e, Npm1, Eif4a1, Lrrc40, Abracl, Trim25, Tmsb10, Cbx3, Clic4, Tor1aip1, Bcl10,
Lnpep, Pet100, Uqcrb, Pcnp, Atp5mc3, Marcksl1, Rlim, Ppp1r12a, Aimp1, Psma5, Ptp4a2, Klhl9, Gabpb1, Lbr, Cd83, Smg7, Rps3, Tial1, Snx5, Chmp1b, Insig1, Arfip1, Wdr82, S100a8, Ptges3,
Etv6, Mex3c, Atp5mk, Pik3r1, Cd53, Cdk17, Rgs1, Zfand6, Erh, Rab8b, Hat1, Amd1, Capza1, Mapk6, Psmd6, Kbtbd2, Brd9, Ctps1, Suz12, Hmgb2, Map3k1, Ahnak, Atp5f1b, Xpo1, Suco,
Jmjd1c, Bcl2l11, Haus3, Gpr171, Sgk1, Pf4, Ddx5, Gpbp1l1, Ms4a3, Rsl24d1, Rhob, Atf1, Dusp5, Rpia, Rnf38, Zbtb6, Arcn1, Fem1c, Dntt, Cwc15, Gsr, Plek, Micu2, Tmem87a, Zfp36,
Arpc3, Stt3b

Down-regulated or lower (141):
- Ago1 (argonaute RISC catalytic subunit 1)
- Aldh1a1 (aldehyde dehydrogenase family 1, subfamily A1)
- Ap2m1 (adaptor-related protein complex 2, mu 1 subunit)
- Atp5pf (ATP synthase peripheral stalk subunit F6)
- B2m (beta-2 microglobulin)
- Cct2 (chaperonin containing TCP1 subunit 2)
- Cd81 (CD81 antigen)
- Cfl1 (cofilin 1, non-muscle)
- Cited2 (Cbp/p300-interacting transactivator, with Glu/Asp-rich carboxy-terminal domain, 2)
- Ckap4 (cytoskeleton-associated protein 4)
- Clint1 (clathrin interactor 1)
- Cln6 (ceroid-lipofuscinosis, neuronal 6)
- Cmc2 (C-X9-C motif containing 2)
- Cops8 (COP9 signalosome subunit 8)
- Cops9 (COP9 signalosome subunit 9)
- Coq8a (coenzyme Q8A)
- Dad1 (defender against cell death 1)
- Dvl1 (dishevelled segment polarity protein 1)
- Eef1a1 (eukaryotic translation elongation factor 1 alpha 1)
- Eif3i (eukaryotic translation initiation factor 3, subunit I)
- Elob (elongin B)
- Entpd4 (ectonucleoside triphosphate diphosphohydrolase 4)
- Ero1a (endoplasmic reticulum oxidoreductase 1 alpha)
- Fen1 (flap structure specific endonuclease 1)
- Fhip2b (FHF complex subunit HOOK interacting protein 2B)
- Foxo4 (forkhead box O4)
- Furin (furin, paired basic amino acid cleaving enzyme)
- Gata2 (GATA binding protein 2)
- Gdpd3 (glycerophosphodiester phosphodiesterase domain containing 3)
- Gltp (glycolipid transfer protein)
- Gm2a (GM2 ganglioside activator protein)
- Gmfg (glia maturation factor, gamma)
- Hdgf (heparin binding growth factor)
- Ifitm1 (interferon induced transmembrane protein 1)
- Ifitm3 (interferon induced transmembrane protein 3)
- Ift140 (intraflagellar transport 140)
- Ighg1 (immunoglobulin heavy constant gamma 1 (G1m marker))
- Iglc2 (immunoglobulin lambda constant 2)
- Il27ra (interleukin 27 receptor, alpha)
- Itm2b (integral membrane protein 2B)
- Kansl2 (KAT8 regulatory NSL complex subunit 2)
- Kmt2a (lysine (K)-specific methyltransferase 2A)
- Krt18 (keratin 18)
- Lrrc8a (leucine rich repeat containing 8A VRAC subunit A)
- Lsm14b (LSM family member 14B)
- Lst1 (leukocyte specific transcript 1)
- Luc7l3 (LUC7-like 3 (S. cerevisiae))
- Ly6e (lymphocyte antigen 6 family member E)
- Man1c1 (mannosidase, alpha, class 1C, member 1)
- Mid1ip1 (Mid1 interacting protein 1 (gastrulation specific G12-like (zebrafish)))
- Mknk2 (MAP kinase-interacting serine/threonine kinase 2)
- Mob3a (MOB kinase activator 3A)
- Mrfap1 (Morf4 family associated protein 1)
- Mrpl52 (mitochondrial ribosomal protein L52)
- Myl10 (myosin, light chain 10, regulatory)
- Ndn (necdin, MAGE family member)
- Ndufb11 (NADH:ubiquinone oxidoreductase subunit B11)
- Ndufs7 (NADH:ubiquinone oxidoreductase core subunit S7)
- Nop53 (NOP53 ribosome biogenesis factor)
- Nudt3 (nudix hydrolase 3)
- Otud1 (OTU domain containing 1)
- P4hb (prolyl 4-hydroxylase, beta polypeptide)
- Pacsin2 (protein kinase C and casein kinase substrate in neurons 2)
- Pebp1 (phosphatidylethanolamine binding protein 1)
- Pfn1 (profilin 1)
- Pgd (phosphogluconate dehydrogenase)
- Pkig (protein kinase inhibitor, gamma)
- Ppp2r1a (protein phosphatase 2, regulatory subunit A, alpha)
- Ptk2b (PTK2 protein tyrosine kinase 2 beta)
- Pttg1ip (pituitary tumor-transforming 1 interacting protein)
- R3hdm4 (R3H domain containing 4)
- Rexo1 (REX1, RNA exonuclease 1)
- Rnf40 (ring finger protein 40)
- Rpl10 (ribosomal protein L10)
- Rpl10a (ribosomal protein L10A)
- Rpl13 (ribosomal protein L13)
- Rpl14 (ribosomal protein L14)
- Rpl15 (ribosomal protein L15)
- Rpl18a (ribosomal protein L18A)
- Rpl21 (ribosomal protein L21)
- Rpl23 (ribosomal protein L23)
- Rpl23a (ribosomal protein L23A)
- Rpl24 (ribosomal protein L24)
- Rpl26 (ribosomal protein L26)
- Rpl27a (ribosomal protein L27A)
- Rpl28 (ribosomal protein L28)
- Rpl3 (ribosomal protein L3)
- Rpl35 (ribosomal protein L35)
- Rpl35a (ribosomal protein L35A)
- Rpl36 (ribosomal protein L36)
- Rpl36al (ribosomal protein L36A-like)
- Rpl36a (ribosomal protein L36A)
- Rpl37a (ribosomal protein L37a)
- Rpl38 (ribosomal protein L38)
- Rpl39 (ribosomal protein L39)
- Rpl4 (ribosomal protein L4)
- Rpl7 (ribosomal protein L7)
- Rplp2 (ribosomal protein lateral stalk subunit P2)
- Rps13 (ribosomal protein S13)
- Rps17 (ribosomal protein S17)
- Rps20 (ribosomal protein S20)
- Rps23 (ribosomal protein S23)
- Rps24 (ribosomal protein S24)
- Rps25 (ribosomal protein S25)
- Rps26 (ribosomal protein S26)
- Rps28 (ribosomal protein S28)
- Rps29 (ribosomal protein S29)
- Rps4x (ribosomal protein S4, X-linked)
- Rpsa (ribosomal protein SA)
- Rragc (Ras-related GTP binding C)
- Selenop (selenoprotein P)
- Senp3 (SUMO/sentrin specific peptidase 3)
- Sh3bp5l (SH3 binding domain protein 5 like)
- Slc35e3 (solute carrier family 35, member E3)
- Smpdl3a (sphingomyelin phosphodiesterase, acid-like 3A)
- Snx17 (sorting nexin 17)
- Socs3 (suppressor of cytokine signaling 3)
- Stmn1 (stathmin 1)
- Tax1bp3 (Tax1 (human T cell leukemia virus type I) binding protein 3)
- Tbc1d2b (TBC1 domain family, member 2B)
- Tek (TEK receptor tyrosine kinase)
- Tigd3 (tigger transposable element derived 3)
- Tmcc2 (transmembrane and coiled-coil domains 2)
- Tmem176a (transmembrane protein 176A)
- Tmem176b (transmembrane protein 176B)
- Tmem40 (transmembrane protein 40)
- Tmem71 (transmembrane protein 71)
- Tomm34 (translocase of outer mitochondrial membrane 34)
- Trim28 (tripartite motif-containing 28)
- Trim65 (tripartite motif-containing 65)
- Tspan13 (tetraspanin 13)
- Twnk (twinkle mtDNA helicase)
- Txnip (thioredoxin interacting protein)
- Uba52 (ubiquitin A-52 residue ribosomal protein fusion product 1)
- Ubl7 (ubiquitin-like 7 (bone marrow stromal cell-derived))
- Uqcc3 (ubiquinol-cytochrome c reductase complex assembly factor 3)
- Urod (uroporphyrinogen decarboxylase)
- Vdac1 (voltage-dependent anion channel 1)
- Wdfy2 (WD repeat and FYVE domain containing 2)
- Ybx3 (Y box protein 3)
- Ywhae (tyrosine 3-monooxygenase/tryptophan 5-monooxygenase activation protein, epsilon polypeptide)
